Perturbed factor: CAV1 (DataSet_03_032)
Organism: Homo sapiens
Source: KnockTF
Method: differential expression after knockdown or knockout of a transcription factor or cofactor; direction is not given

Most changed genes, in the source's order (500):
CAV1, USP26, FCER2, PAEP, TIMP1, CDK6, NMI, KRT6C, HEY2, KRT8, GADD45G, STXBP1, CYP27B1, GZMA, VAV3, RARA, CLK1, FN1, AKAP12, RHOU, SLC15A2, MAP4K1, AKR1D1, MX2, IGFBP6,
CSN3, SLC16A6, KCNAB3, LAMC1, PIAS3, HES1, PAQR7, ZAP70, RELN, ACAD8, HSD17B3, SCNN1A, CDKN1A, MERTK, EPHA3, MAGEA11, ECM1, GLI2, CYP3A4, SUSD6, COL7A1, ASAH1, RND3, SLCO1B3, IGF2,
SOX4, GLIPR1, DHCR24, MT1B, MKLN1, JUND, LAMA4, LRBA, INSIG1, IFNA21, PGM3, SCN1B, IDI1, BMP2, EPS8, OPRK1, PDHA1, GLUD1, PPARGC1A, TBC1D1, BCHE, ACTG2, SMARCC2, GCG, NAE1,
SEMA5A, UBE2E2, KLK4, FGL2, LMAN1, FYRD1, CYP19A1, TWIST1, ESR2, WDR77, MUC20, CFTR, CYP24A1, AKR1C1, SIX1, CCL5, PAQR5, C1orf116, NPPC, MAZ, MSMO1, RHOB, RAB4A, RAD9A, STAR,
TRAM2, MAPT, DLX1, SRCAP, LSS, COL5A2, CYP17A1, TSHB, NSF, STK39, APOD, CASP8, SMAD7, KAT7, LCP1, CDH3, ACTN2, HSD3B1, LGALS8, PGM2, FASN, PEG3, WWTR1, NMB, CLGN,
COL4A1, NFIX, ITGB5, ATF6, TFF2, UGDH, NAT1, MARS1, INPP5A, ARCN1, INPP5D, CLU, AP1B1, GPR158, MAF, SQLE, TRPV5, EIF5B, NCOA4, QSOX1, HERC3, TMEM39A, HSD17B1, RAB7A, KCNAB1,
TPD52, ST8SIA1, PRKAA1, MXI1, ABCC1, TARP, ABR, SRD5A1, PIK3CB, LRRN1, GHR, CEACAM5, CLK2, GREB1, CALD1, NCOA2, MATN2, SMARCA2, PDGFRA, CBX1, NDRG1, KAT2B, TMPRSS2, OSR2, RIPK1,
COPS7A, SMPD1, EXT1, WAS, CRAT, NEDD4L, MRPL39, MAPK15, TAGLN, NR2C1, CROT, LIFR, PEA15, CTNND1, CIRBP, PTPN11, IGF1, GLRX2, NONO, PDLIM7, PGC, TLE1, TRIM35, SYNJ1, PTPN9,
PMM2, ARF4, CLDN8, P4HB, COLEC12, KDELR2, SERP1, KLK3, SREBF1, SPHAR, MANEA, APC, PIK3R1, AGR2, EAF2, OXTR, IL6, BMPR1A, OGT, LONRF1, CXCL8, VCL, AKR1C3, SDC4, CTDSP2,
ADCYAP1, CAMKK2, TACR3, ACTR3, HOMER2, TRIM36, CTSB, PSMA6, RBAK, PPM1K, RNASEL, ADAM9, GOLGA1, MALT1, PTPA, ODC1, YWHAH, KRT4, MEIS1, GEM, MGAT2, GSTA2, GALNT1, TRPV6, TFG,
TBP, SNX25, PTPN21, SSR3, MPHOSPH9, NR4A1, PPIP5K2, SSR1, SLC38A2, MDM2, FMO5, JUN, ASRGL1, CLDN12, LASP1, ANKH, CCNF, CFHR4, SREBF2, C9, SUOX, MAK, WWP1, ACSL3, NFIA,
MTHFR, MPZL1, ADORA2B, PRKDC, ME2, GATA2, CNP, CENPE, TNK2, ST6GALNAC1, FOXK2, ZMIZ1, ACTN4, KDM5D, SMARCD3, GLI3, DNASE1L3, FLNA, ACHE, ATP11A, VPS41, MRPL33, RAD54L2, CRY1, SEL1L,
CA12, SPDEF, FKBPL, FLOT2, ELL2, THBS1, B4GALT1, PXN, PATZ1, HERC1, SLC22A1, SMARCA1, HK1, SGTA, SKIL, GAPDH, HES6, FABP3, RIPK4, ACP3, EPS15, EEF1E1, ABCA5, SDK1, EHMT2,
MLLT3, PCSK6, MAPKAPK3, LOX, AZGP1, MYLK, FERMT2, HSD17B4, INPP4B, SEC24A, RRP7A, MPRIP, TXNIP, CITED2, EXT2, POMC, TRO, IFIT5, BAZ1A, ABHD2, PTK2, ARID1A, KLF5, SLC22A3, SORBS3,
HMBS, PIAS4, CYP51A1, H4C14, H1-0, PMS1, TUSC3, TUBGCP3, PPIB, PHLDB2, ELF3, FADS1, UBE2V1, COPS3, AMIGO2, PYGB, SFRP1, GOLPH3, PPIC, PIAS1, FBXO7, IL11, CDC25B, RBM14, RBX1,
RASA1, SLC12A1, DHRS2, DPYSL2, SNX19, CXADR, FAM3C, CYP11A1, EGR3, PPP2R1B, SORD, ATP1B1, DDX5, CHD8, PPP2R2A, ABCG1, IDH1, CLCN3, DDX17, DBI, CDR1, NSD1, HMGCR, GSTT2, PTCH2,
DDO, PRAME, PRDX3, MICAL1, NEFL, RB1, SERPIND1, SRSF2, GET1, RNF14, AIF1, NCOA3, FKBP4, ETFA, UQCRC2, LAT2, SMARCAD1, CDK8, DDB2, CRIP1, IGFBP3, ATP6V1A, C4B, PGRMC2, CCNG1,
PRKD1, KLF4, AATF, PTPN12, SUMO3, SRP19, PRKAR1A, SIRT1, RANBP9, APOBEC3B, MED1, HSD17B2, CPS1, RPS6KA3, PTEN, RELA, H2AC13, TRPC1, TNRC6B, PTCH1, HLA-DOA, KIF5B, KRR1, PAK1IP1, IL13RA1,
CDC25C, FBXW2, CYP1A1, JADE3, RAB1A, CEBPD, POLR2A, SMARCC1, FEZ2, PACSIN2, MTMR9, KDELR3, APPBP2, SLC20A2, ARL4D, TSC1, PLCB4, PAQR8, PKN1, WASF3, LPGAT1, EFCAB6, RNF4, ADAMTS1, NPC1,
KDM1A, HIPK3, RBM6, UGT2B17, KDM3A, RPLP0, DNM1L, AP3S1, ALDH1A3, ICAM3, AIMP1, PITPNB, PRKAR2B, RBBP6, SERPINB5, GAK, MXD1, CTNNB1, ARID5A, SQSTM1, STAT3, CEBPG, PSMC3, ZMIZ2, CD302
